BRD-K37687095_AZD-8330_HEPG2_24_h_0.12_um
Homo sapiens, Harmonizome dataset LINCS L1000 CMAP Signatures of Differentially Expressed Genes for Small Molecules

Set type: small molecule perturbation
Association: gene-small molecule associations by differential expression of gene following small molecule perturbation
Measurement: gene expression by L1000 assay

Increased expression (33):
KDM5D CYP4B1 GPX7 ADCY7 TARP FABP7 HMOX1 FST APOD SERPINF1 RIPOR2 HBB EIF1AY MAGED1 GPC3 SCD IGFBP2 ITM2A CD8A 1060P11.3 NOTCH1 PROM1 CCNA1 PTGDS HSDL2
DENND2D DAPK1 SRPX GALNT3 CKS2 HSPA1A FGG SERPINB9

Decreased expression (32):
AKAP12, AQP1, CA2, CADM1, CD9, CHST15, CXCL14, CYCS, DKK3, DSP, DUSP6, EIF5A, GAL, IER3, IFI6, IFRD2, KRT18, MAFB, MMP9, PMEPA1, RNF167, STC1, SULF1, TFF1, TFF3,
THBS1, TKTL1, TNC, TNFAIP6, TPBG, XIST, YWHAE
